Set: UCK2
Species: Homo sapiens
Database: Harmonizome dataset CM4AI KOLF21J CRISPRi Gene Perturbation Atlas
Description: uridine-cytidine kinase 2. This gene encodes a pyrimidine ribonucleoside kinase. The encoded protein (EC 2.7.1.48) catalyzes phosphorylation of uridine and cytidine to uridine monophosphate (UMP) and cytidine monophosphate (CMP), respectively.[provided by RefSeq, Oct 2010] (NCBI Entrez Gene Database, 7371)
Set type: gene perturbation
Association: gene-gene perturbation associations by differential expression of gene A following perturbation of gene B
Measurement: gene expression by RNA-seq

Increased expression (198):
SPINT4, GPR183, RGPD4, SLC25A2, DOK2, FAM228A, ADAMTSL5, HTR3C, C11orf87, PRDM7, FLI1, MT1HL1, ASB12, SIGLEC1, PAX5, PDE7B, DSG3, SLC28A2, RLN3, AMPD1, ROBO4, OR51A4, MEIG1, KRTAP12-4, TPRX1,
OTOL1, FGF7, ARSH, ADRB3, PRR29, MPP4, GALR2, MPL, ATOH7, IL2RA, FOXR1, PERM1, SIRPB1, SAA1, PCDHA7, PTPRH, TUBA3D, CLDN2, C7orf57, IRF8, TNFRSF19, MEOX1, MSX2, TLR4, GZMM,
CREB3L3, MYOT, PIWIL1, EXOC3L4, LIPJ, P2RY6, CSAG1, DLK2, DGAT2L6, ACE2, PRELP, GNLY, SCN2B, LRRC73, USP29, GPR132, KDELR2, NYAP2, TAS1R2, MS4A6E, TAS2R5, OOSP1, NR0B1, ITGAD, MEIOSIN,
KLK2, CHI3L1, DEFB124, CCL15, MCCD1, PCDHGA2, TTC9B, ENTPD8, MAB21L1, SPATA4, C11orf16, HMGCS2, GOLGA6A, CFAP206, C2orf66, FAM163A, SEPTIN12, ITGB7, CFH, NOTCH2NLB, LRRC24, SRD5A2, DRC1, MGP, MEIS1,
KCNA1, LOC124906010, PSG2, LOC124904411, CDH17, PLA2G12B, SCNN1D, PTHLH, ZC3H12D, TRIM75, RTL5, MYZAP, SQOR, MC5R, AMER2, LST1, H2BC1, ITPKA, PHF24, GRAP2, GRAPL, TTC36, GPR35, SLX1B, PADI6,
ACSM2A, CEACAM20, STMN4, DBX2, GLOD5, CLDN34, CNTF, PALMD, A3GALT2, NACA2, TFAP2A, RTL9, ECM1, APOL6, GK3, ZMYND10, H1-6, ART1, ELK4, LRTM1, TSKU, WARS1, CYB5D1, TIMM13, PI15,
SUSD4, LRFN5, TP53BP1, PPFIA3, SLC25A53, EXOSC9, OR7D2, TAPBPL, TRPM1, C9orf153, TXN, PRODH, ZC3H11C, CEL, LPO, MST1, ACBD6, SUSD2, FGL2, KRTAP13-4, NR2C2, SEPTIN4, CEP164, IDE, CAPN7,
IRF7, SLC7A9, MGST3, TRIOBP, YBX1, FRMPD2, GFY, PXDC1, HGF, SNED1, NBPF10, MINDY4, TIMM44, EIF2B3, ZMIZ2, RADIL, CDK5R1, RFESD, SLC4A10, GOLGB1, G2E3, PIP5KL1, IARS2

Decreased expression (90):
EPCIP, SERF1B, REP15, OR2AJ1, CD164L2, MRO, NALCN, CHTF8, CYP4Z1, HSD3B7, WEE2, MPIG6B, GASK1B, ALPG, DLK1, GPR85, PRRT4, ULBP3, CATSPER3, SLITRK1, CYS1, CCDC170, ZNF843, MUC4, RSPH10B2,
PCDHGA3, ITGB3, SLC11A1, OR56A4, KLF2, FOSB, KISS1, TOM1, FCRL5, TMEM175, UCK2, RNF212, CCDC43, GABRB1, FMO1, JTB, ATP5F1B, NENF, H2AC13, SORCS1, PIAS2, SCO1, WASF3, PEX13, BCR,
TSLIG1, MED27, F10, CCDC88C, TNFSF13, EPN1, SIMC1, DNAH9, NDUFS2, TBC1D22B, ADORA2A, PRAM1, CD1D, ZDHHC11B, ACTL8, TPM2, PLCG2, RAB3D, IGFL4, DUSP13B, MYL5, HLA-E, SPR, SIM1, CCDC38,
NPIPB7, LRRN1, COL5A3, ANKRD33B, DNAAF2, SGPP1, HNRNPA1L3, UQCRB, ZNF543, MBD2, DIAPH1, HID1, PLSCR3, CREBRF, DISP1
